perphenazine-4637
Homo sapiens, Harmonizome dataset CMAP Signatures of Differentially Expressed Genes for Small Molecules

Set type: small molecule perturbation
Association: gene-small molecule associations by differential expression of gene following small molecule perturbation
Measurement: gene expression by microarray

Increased expression (99):
- ABI2 (abl interactor 2)
- ADAMTS1 (ADAM metallopeptidase with thrombospondin type 1 motif 1)
- ADGRF5 (adhesion G protein-coupled receptor F5)
- AHNAK (AHNAK nucleoprotein)
- ALDOB (aldolase, fructose-bisphosphate B)
- ARID3A (AT-rich interaction domain 3A)
- ATF3 (activating transcription factor 3)
- BCL2 (BCL2 apoptosis regulator)
- C1orf116 (chromosome 1 open reading frame 116)
- CA5B (carbonic anhydrase 5B)
- CCDC7 (coiled-coil domain containing 7)
- CD55 (CD55 molecule (Cromer blood group))
- CDH15 (cadherin 15)
- CDKN1C (cyclin dependent kinase inhibitor 1C)
- CHAC1 (ChaC glutathione specific gamma-glutamylcyclotransferase 1)
- CLCN6 (Cl-/H+ antiporter 6)
- COBL (cordon-bleu WH2 repeat protein)
- COL5A1 (collagen type V alpha 1 chain)
- CRELD1 (CRELD disulfide isomerase 1)
- CTH (cystathionine gamma-lyase)
- CXCL2 (C-X-C motif chemokine ligand 2)
- CXCL8 (C-X-C motif chemokine ligand 8)
- DDIT3 (DNA damage inducible transcript 3)
- DDIT4 (DNA damage inducible transcript 4)
- DNAJB12 (DnaJ heat shock protein family (Hsp40) member B12)
- DNAJB9 (DnaJ heat shock protein family (Hsp40) member B9)
- DOK4 (docking protein 4)
- DPY19L1P1 (DPY19L1 pseudogene 1)
- EGR1 (early growth response 1)
- ELF3 (E74 like ETS transcription factor 3)
- FCGBP (Fc gamma binding protein)
- FDPS (farnesyl diphosphate synthase)
- FLJ11292
- FNDC11 (fibronectin type III domain containing 11)
- FUBP1 (far upstream element binding protein 1)
- FYB1 (FYN binding protein 1)
- GABARAPL1 (GABA type A receptor associated protein like 1)
- GFI1 (growth factor independent 1 transcriptional repressor)
- GNG4 (G protein subunit gamma 4)
- GRK2 (G protein-coupled receptor kinase 2)
- GRM8 (glutamate metabotropic receptor 8)
- HERPUD1 (homocysteine inducible ER protein with ubiquitin like domain 1)
- HLA-DOA (major histocompatibility complex, class II, DO alpha)
- HMOX1 (heme oxygenase 1)
- HR (HR lysine demethylase and nuclear receptor corepressor)
- HUWE1 (HECT, UBA and WWE domain containing E3 ubiquitin protein ligase 1)
- ICA1 (islet cell autoantigen 1)
- ICOSLG (inducible T cell costimulator ligand)
- IFIH1 (interferon induced with helicase C domain 1)
- IL6 (interleukin 6)
- INSIG1 (insulin induced gene 1)
- ITGA2 (integrin subunit alpha 2)
- JUND (JunD proto-oncogene, AP-1 transcription factor subunit)
- KAT5 (lysine acetyltransferase 5)
- KDM6B (lysine demethylase 6B)
- KLHL22 (kelch like family member 22)
- KMO (kynurenine 3-monooxygenase)
- LCP2 (lymphocyte cytosolic protein 2)
- LDLR (low density lipoprotein receptor)
- LEF1 (lymphoid enhancer binding factor 1)
- LILRB1 (leukocyte immunoglobulin like receptor B1)
- LOC390998
- MAPK8IP1 (mitogen-activated protein kinase 8 interacting protein 1)
- MMP10 (matrix metallopeptidase 10)
- NIPAL3 (NIPA like domain containing 3)
- NUPR1 (nuclear protein 1, transcriptional regulator)
- PADI4 (peptidyl arginine deiminase 4)
- PAOX (polyamine oxidase)
- PCDH1 (protocadherin 1)
- PDE2A (phosphodiesterase 2A)
- PDGFA (platelet derived growth factor subunit A)
- PDPN (podoplanin)
- PIM1 (Pim-1 proto-oncogene, serine/threonine kinase)
- PLEKHF1 (pleckstrin homology and FYVE domain containing 1)
- PRKG2 (protein kinase cGMP-dependent 2)
- PRMT2IP (PRMT2 interacting protein)
- RARG (retinoic acid receptor gamma)
- RBFOX1 (RNA binding fox-1 homolog 1)
- RFXAP (regulatory factor X associated protein)
- RGS4 (regulator of G protein signaling 4)
- SAMD4A (sterile alpha motif domain containing 4A)
- SEMA5A (semaphorin 5A)
- SLA (Src like adaptor)
- SND1-IT1 (SND1 intronic transcript 1)
- SNRPN (small nuclear ribonucleoprotein polypeptide N)
- SQSTM1 (sequestosome 1)
- STOML1 (stomatin like 1)
- SYT1 (synaptotagmin 1)
- TAF6L (TATA-box binding protein associated factor 6 like)
- TCIM (transcriptional and immune response regulator)
- TDRD1 (tudor domain containing 1)
- TET3 (tet methylcytosine dioxygenase 3)
- TFR2 (transferrin receptor 2)
- TRIB3 (tribbles pseudokinase 3)
- TSSK2 (testis specific serine kinase 2)
- ZBTB39 (zinc finger and BTB domain containing 39)
- ZNF219 (zinc finger protein 219)
- ZNF589 (zinc finger protein 589)
- ZNF76 (zinc finger protein 76)

Decreased expression (98):
- LOC202181
- HOXA1 (homeobox A1)
- PDE8B (phosphodiesterase 8B)
- GMPR (guanosine monophosphate reductase)
- VPS33A (VPS33A core subunit of CORVET and HOPS complexes)
- ZSCAN2 (zinc finger and SCAN domain containing 2)
- ZNF239 (zinc finger protein 239)
- LAMC3 (laminin subunit gamma 3)
- FURIN (furin, paired basic amino acid cleaving enzyme)
- RHOBTB2 (Rho related BTB domain containing 2)
- ERCC4 (ERCC excision repair 4, endonuclease catalytic subunit)
- NDUFAF5 (NADH:ubiquinone oxidoreductase complex assembly factor 5)
- PAK3 (p21 (RAC1) activated kinase 3)
- CRISP2 (cysteine rich secretory protein 2)
- DLK2 (delta like non-canonical Notch ligand 2)
- KCNA5 (potassium voltage-gated channel subfamily A member 5)
- TRIM45 (tripartite motif containing 45)
- GRAMD1C (GRAM domain containing 1C)
- RAC3 (Rac family small GTPase 3)
- DENND2D (DENN domain containing 2D)
- FILIP1L (filamin A interacting protein 1 like)
- ZNF197 (zinc finger protein 197)
- NTF3 (neurotrophin 3)
- STARD5 (StAR related lipid transfer domain containing 5)
- CNNM4 (cyclin and CBS domain divalent metal cation transport mediator 4)
- KRT31 (keratin 31)
- DCAF13 (DDB1 and CUL4 associated factor 13)
- SOX30 (SRY-box transcription factor 30)
- NTSR1 (neurotensin receptor 1)
- TMPRSS4 (transmembrane serine protease 4)
- DDX6 (DEAD-box helicase 6)
- SLC12A9 (solute carrier family 12 member 9)
- MYLIP (myosin regulatory light chain interacting protein)
- KIAA0319L (KIAA0319 like)
- PLAC8 (placenta associated 8)
- PRM2 (protamine 2)
- SPEG (striated muscle enriched protein kinase)
- SLC20A2 (solute carrier family 20 member 2)
- CYP39A1 (cytochrome P450 family 39 subfamily A member 1)
- LRP5L (LDL receptor related protein 5 like (pseudogene))
- POLH (DNA polymerase eta)
- ABCG2 (ATP binding cassette subfamily G member 2 (JR blood group))
- LIG4 (DNA ligase 4)
- LPAR4 (lysophosphatidic acid receptor 4)
- CNR2 (cannabinoid receptor 2)
- MOB3B (MOB kinase activator 3B)
- ZNF124 (zinc finger protein 124)
- CRYBB2P1 (crystallin beta B2 pseudogene 1)
- RAD51B (RAD51 paralog B)
- RIMBP2 (RIMS binding protein 2)
- PDE12 (phosphodiesterase 12)
- AMH (anti-Mullerian hormone)
- H2AC14 (H2A clustered histone 14)
- ZNF816 (zinc finger protein 816)
- C1orf159 (chromosome 1 open reading frame 159)
- GLS2 (glutaminase 2)
- H1-3 (H1.3 linker histone, cluster member)
- SARS2 (seryl-tRNA synthetase 2, mitochondrial)
- PLAAT4 (phospholipase A and acyltransferase 4)
- ABCA3 (ATP binding cassette subfamily A member 3)
- KBTBD11 (kelch repeat and BTB domain containing 11)
- ALOX5AP (arachidonate 5-lipoxygenase activating protein)
- HYMAI (hydatidiform mole associated and imprinted)
- RNF126P1 (ring finger protein 126 pseudogene 1)
- TMA16 (translation machinery associated 16 homolog)
- NUDT13 (nudix hydrolase 13)
- NAALAD2 (N-acetylated alpha-linked acidic dipeptidase 2)
- ICOS (inducible T cell costimulator)
- H4C5 (H4 clustered histone 5)
- ADGRB2 (adhesion G protein-coupled receptor B2)
- FRMPD1 (FERM and PDZ domain containing 1)
- MAP3K7CL (MAP3K7 C-terminal like)
- ASTN1 (astrotactin 1)
- H1-4 (H1.4 linker histone, cluster member)
- TMC5 (transmembrane channel like 5)
- TRMT9B (tRNA methyltransferase 9B (putative))
- NUDT6 (nudix hydrolase 6)
- CNTLN (centlein)
- DGCR5 (DiGeorge syndrome critical region gene 5)
- P2RY6 (pyrimidinergic receptor P2Y6)
- KRTAP1-3 (keratin associated protein 1-3)
- HRH2 (histamine receptor H2)
- PTTG2 (pituitary tumor-transforming 2)
- ADGRE2 (adhesion G protein-coupled receptor E2)
- NPM3 (nucleophosmin/nucleoplasmin 3)
- RFX7 (regulatory factor X7)
- PTCD2 (pentatricopeptide repeat domain 2)
- C1QTNF1 (C1q and TNF related 1)
- PLVAP (plasmalemma vesicle associated protein)
- PROX1 (prospero homeobox 1)
- ATG16L1 (autophagy related 16 like 1)
- C9orf40 (chromosome 9 open reading frame 40)
- MX1 (MX dynamin like GTPase 1)
- ZNF702P (zinc finger protein 702, pseudogene)
- TAF15 (TATA-box binding protein associated factor 15)
- CLUHP3 (CLUH pseudogene 3)
- ZNF747 (zinc finger protein 747)
- FAM13C (family with sequence similarity 13 member C)
